# CRCGN014_HEPG2_24H:M05

Organism: Homo sapiens
Source: Harmonizome dataset Carcinogenome Chemical Perturbation Carcinogenicity Signatures
Set type: small molecule perturbation
Association: gene-small molecule perturbation associations by differential expression of gene following small molecule perturbation
Measurement: gene expression by L1000 assay

barium chloride dihydrate 40.4 um perturbation at 24 h in HEPG2 (Carcinogenome)

Increased expression (32):
- MAP7 (microtubule associated protein 7)
- CXCL2 (C-X-C motif chemokine ligand 2)
- UBQLN2 (ubiquilin 2)
- ADRB2 (adrenoceptor beta 2)
- DYRK3 (dual specificity tyrosine phosphorylation regulated kinase 3)
- ANO1 (anoctamin 1)
- CCL2 (C-C motif chemokine ligand 2)
- FZD7 (frizzled class receptor 7)
- PNKP (polynucleotide kinase 3'-phosphatase)
- ABCC5 (ATP binding cassette subfamily C member 5)
- VAV3 (vav guanine nucleotide exchange factor 3)
- EVL (Enah/Vasp-like)
- STIMATE (STIM activating enhancer)
- RPL39L (ribosomal protein L39 like)
- JADE2 (jade family PHD finger 2)
- SFTPB (surfactant protein B)
- MNAT1 (MNAT1 component of CDK activating kinase)
- HLA-DRA (major histocompatibility complex, class II, DR alpha)
- CBR3 (carbonyl reductase 3)
- SIRT3 (sirtuin 3)
- DDX42 (DEAD-box helicase 42)
- NOTCH1 (notch receptor 1)
- CHMP6 (charged multivesicular body protein 6)
- P4HTM (prolyl 4-hydroxylase, transmembrane)
- E2F2 (E2F transcription factor 2)
- LCN2 (lipocalin 2)
- EPHB2 (EPH receptor B2)
- TIMM22 (translocase of inner mitochondrial membrane 22)
- IKZF1 (IKAROS family zinc finger 1)
- PLSCR1 (phospholipid scramblase 1)
- PSMB8 (proteasome 20S subunit beta 8)
- C8A (complement C8 alpha chain)

Decreased expression (30):
- IARS2 (isoleucyl-tRNA synthetase 2, mitochondrial)
- TARBP1 (tRNA guanosine 2 -O-methyltransferase TARBP1)
- LDHD (lactate dehydrogenase D)
- RALA (RAS like proto-oncogene A)
- SPAG4 (sperm associated antigen 4)
- CCDC86 (coiled-coil domain containing 86)
- ITFG1 (integrin alpha FG-GAP repeat containing 1)
- CCNB2 (cyclin B2)
- LAP3 (leucine aminopeptidase 3)
- FGFR4 (fibroblast growth factor receptor 4)
- PPOX (protoporphyrinogen oxidase)
- DSG2 (desmoglein 2)
- COG7 (component of oligomeric golgi complex 7)
- STUB1 (STIP1 homology and U-box containing protein 1)
- PPP2R3C (protein phosphatase 2 regulatory subunit B''gamma)
- ERC2 (ELKS/RAB6-interacting/CAST family member 2)
- CDC25B (cell division cycle 25B)
- POLR2I (RNA polymerase II subunit I)
- OXA1L (OXA1L mitochondrial inner membrane insertase)
- NUP85 (nucleoporin 85)
- HSD17B11 (hydroxysteroid 17-beta dehydrogenase 11)
- RPS5 (ribosomal protein S5)
- FOS (Fos proto-oncogene, AP-1 transcription factor subunit)
- RPS4Y1 (ribosomal protein S4 Y-linked 1)
- CD58 (CD58 molecule)
- PARP12 (poly(ADP-ribose) polymerase family member 12)
- FIS1 (fission, mitochondrial 1)
- ST6GALNAC2 (ST6 N-acetylgalactosaminide alpha-2,6-sialyltransferase 2)
- YME1L1 (YME1 like 1 ATPase)
- ZNF692 (zinc finger protein 692)
